# Azelastine

Organism: Homo sapiens
Source: Enrichr library LINCS L1000 Chem Pert Consensus Sigs
Set type: genes differentially expressed after treatment with a drug or compound
Resource: https://maayanlab.cloud/sigcom-lincs/#/Download

Up-regulated or higher (246):
OGN, CXCL5, RAP2C, TCIM, TGFBR2, GTF3A, CLDN1, APOB, PDLIM3, DUSP2, SUV39H1, IGF1, FABP4, AZGP1, TM4SF20, SPAG4, ACSL5, MPZL2, SCGB2A1, VAMP8, PAN2, DES, GPX2, RASA4, HSPH1,
KRAS, APOA1, AMIGO2, YBX3, ESRP2, SLC38A1, NR2F1, PCSK5, LAMB3, IRF6, CNN1, RARRES2, NUAK1, TRAPPC3, UBQLN2, CAST, TM4SF1, TUBB2A, ANO10, RELB, DIPK1A, ANXA2, TPM2, CRISP3, TSPAN8,
PLEKHA5, WT1, TOM1L1, MRPS16, ANXA4, RBMS1, KRT5, ARL4A, LYN, LMOD1, CADPS2, PON2, TFPI, VCAM1, S100A10, SFRP4, UGT2B28, IFNGR1, EIF2S3, CST1, GABRE, CES1, CCNB2, ADIRF, ITGA6,
PPL, SERPINF1, CAV1, DRC9, VCL, SLPI, MEF2C, SCGB1D2, VWF, HSBP1, MARCKS, CLDN8, PI3, RBP1, ODAM, EPCAM, TACSTD2, GOLGA8A, ELF1, SAMD4A, KRT81, LAMA3, GNAI1, MAF, MELK,
CYP4B1, ABLIM1, GGCT, FGF13, CFB, HOPX, RAMP1, KDM3A, ROBO1, PGAP3, GABRP, CTTN, STAP2, PIR, RARRES1, MYH11, STN1, SERPINB5, SCML1, AKR1B10, ALDH1A1, CHRDL1, KRT14, HEPH, TOX3,
BMP6, IL1R1, LGALS3, CDC42SE1, PLN, PLPP2, AHNAK, FGFR4, APBB2, SET, RHOBTB1, MMD, MRPS35, ELF3, MYLK, EMX2, NFIB, ERG, RAB11FIP2, NT5E, C1S, AKR1C3, STOML2, CARMIL1, LY6D,
TRIM29, FCRL2, SORBS1, LAMC2, DNM1L, AK4, BIRC3, ERI2, ABCG2, LDB3, SLC75A1, DEFB1, R3HDM4, S100P, FABP1, ABCC5, LCN2, KRT13, SPINK1, ACE2, AGR2, MAST4, SPRR3, SIAH2, SLC12A2,
RAN, BHLHE41, RNASE1, SSPN, HSPA8, TNFAIP2, STEAP1, CCL20, MANSC1, FGFR3, SIGMAR1, RNF43, POGLUT2, SCD, ATRAID, MMP7, PNMA1, RELN, MALL, EPS8, NLGN4X, TFRC, KRT18, MFAP5, GOLT1B,
DUSP3, JPT1, SERPINB6, DAXX, PERP, GSN, IL17RB, PALMD, MEX3D, E2F2, DHRS11, MAFB, IFI27, ASB9, ACTG2, JUP, SINHCAF, TBL1XR1, IFRD2, MMP11, MMRN1, ADAT1, CALD1, DNAJC12, AREG,
GDE1, APOLD1, DLG5, CDC42, IARS2, KRT17, ZFP36L1, SYNGR2, ALDH1A2, CMAS, KYNU, AKR1C2, AKR1C1, FILIP1L, XK, MGP, GPD1L, GRB7, CSTA, CYCS, TST

Down-regulated or lower (246):
AAMDC, ABCA1, ACADM, ACAT2, ADM, ADORA2B, AHCYL2, ALDH1A3, ALDH2, ALDH3A2, AMPD2, ANO3, ANXA10, ARMCX1, ARMCX2, ARMCX3, ARMCX6, ASCL1, ATP6V1A, ATP6V1B2, ATP6V1F, ATP7A, ATP8B1, AUTS2, BCL11A,
BEX1, CA12, CACNA2D2, CADM1, CALCA, CCDC28A, CCN3, CCR5, CD14, CD19, CD4, CD48, CD53, CD55, CD74, CDK11A, CDKN1A, CDS2, CEMIP, CHI3L1, CHST2, CLINT1, CLU, CNPY3, CRABP1,
CREB1, CRISPLD2, CXCL13, CYFIP2, CYP1B1, DAPK1, DCT, DDIT3, DENND1C, DHDDS, DNAJB2, DNASE1L3, DOCK2, EFR3A, ERBB3, EVI2A, FAM110B, FAM120A, FAM3C, FBN2, FBP1, FBXW12, FCN3, FEZ1, FGFR1,
FOXC1, FOXD1, FRS2, FSTL1, FUCA1, FUT8, GAB2, GAMT, GEM, GH1, GNAS, GPM6B, GPR137B, GPR65, GPX3, GRK5, GSTA4, GTPBP8, HAL, HAMP, HAUS2, HBEGF, HCLS1, HLA-B, HLA-DPB1,
HOXB2, HOXC10, IKBKE, IKZF1, IL11, IL13RA2, IL2RB, ING3, INPP4B, INPP5F, ISOC1, ITGB2, ITM2C, JAG1, JCHAIN, KAZN, KCNJ16, KIAA0513, KIF21B, LCP2, LEPROTL1, LGALS3BP, LIF, LPXN, LRRC15,
LRRC17, LRRN3, LSP1, MAN1C1, MAP1A, MBP, MFAP2, MIA, MLLT3, MLPH, MMP2, MT1E, MT1H, MT1X, MT2A, MYB, MYH14, MZB1, NCAM1, NCDN, NCKAP1L, NETO2, NFASC, NID2, NNAT,
NOAZFP, NRIP3, OSBPL8, PBX3, PCCB, PCP4, PEG10, PHACTR2, PIK3CD, PKIA, PLEKHB2, PLEKHM1, PLIN2, PLOD2, PNKP, PNMA2, PNMA8A, POSTN, PPP1R13B, PPP1R1A, PRKAR2B, PTN, PTPN7, PTS, PYGB,
QKI, RETREG1, RFTN1, RGS4, RHOH, RPRD2, RRAGD, RRBP1, RTN2, SAMSN1, SASH3, SCAF4, SCFD1, SCG2, SCN3A, SDC3, SDCBP, SELL, SEMA4D, SERPINB2, SERPINE2, SFTPB, SFTPC, SLC16A6, SLC35D1,
SLC7A7, SLIT1, SLIT2, SMC1A, SNX5, SOX10, SRGN, SRPK2, STC2, SUSD4, SV2C, SYT11, SYT17, TBC1D2, TBX2, TFPI2, TG, THBS2, TIMM22, TIMM9, TIMP1, TKTL1, TLE4, TLR4, TMEM176B,
TMEM255A, TNC, TOR1AIP1, TREM1, TRIB3, TRIP6, TSPAN13, TTC39A, TUBB2B, TUBB4A, VGF, VPREB3, VTCN1, WASL, WIPF1, WNT5B, YME1L1, ZIC1, ZNF160, ZNF331, ZNF586
